Gene list: LJP006 MCF10A 24H-alvocidib-3.33
Species: Homo sapiens
Database: Enrichr library LINCS L1000 Chem Pert
Set type: genes differentially expressed after treatment with a drug or compound
Resource: https://clue.io/

Up-regulated or higher (146):
- A2M (alpha-2-macroglobulin)
- ABCA1 (ATP binding cassette subfamily A member 1)
- ACKR3 (atypical chemokine receptor 3)
- ADD3 (adducin 3)
- ADIPOQ (adiponectin, C1Q and collagen domain containing)
- AIF1 (allograft inflammatory factor 1)
- ALDH5A1 (aldehyde dehydrogenase 5 family member A1)
- ALDH6A1 (aldehyde dehydrogenase 6 family member A1)
- ANGPTL2 (angiopoietin like 2)
- APOE (apolipoprotein E)
- APPBP2 (amyloid beta precursor protein binding protein 2)
- AQP1 (aquaporin 1 (Colton blood group))
- ASPN (asporin)
- ATP2B1 (ATPase plasma membrane Ca2+ transporting 1)
- ATXN1 (ataxin 1)
- BBX (BBX high mobility group box domain containing)
- BLNK (B cell linker)
- BNIP3L (BCL2 interacting protein 3 like)
- CADM1 (cell adhesion molecule 1)
- CAP2 (cyclase associated actin cytoskeleton regulatory protein 2)
- CCL20 (C-C motif chemokine ligand 20)
- CCL5 (C-C motif chemokine ligand 5)
- CD4 (CD4 molecule)
- CEP70 (centrosomal protein 70)
- CERS6 (ceramide synthase 6)
- CFB (complement factor B)
- CFD (complement factor D)
- CFI (complement factor I)
- CHI3L1 (chitinase 3 like 1)
- COL11A1 (collagen type XI alpha 1 chain)
- COL5A2 (collagen type V alpha 2 chain)
- CPB1 (carboxypeptidase B1)
- CPE (carboxypeptidase E)
- CYBB (cytochrome b-245 beta chain)
- DHRS2 (dehydrogenase/reductase 2)
- DIRAS3 (DIRAS family GTPase 3)
- DKK3 (dickkopf Wnt signaling pathway inhibitor 3)
- EGR1 (early growth response 1)
- EIF5A (eukaryotic translation initiation factor 5A)
- EML1 (EMAP like 1)
- ENPP2 (ectonucleotide pyrophosphatase/phosphodiesterase 2)
- ERBB4 (erb-b2 receptor tyrosine kinase 4)
- ESR1 (estrogen receptor 1)
- F13A1 (coagulation factor XIII A chain)
- FAM171A1 (family with sequence similarity 171 member A1)
- FAM8A1 (family with sequence similarity 8 member A1)
- FCER1G (Fc epsilon receptor Ig)
- FCGR2B (Fc gamma receptor IIb)
- FEZ1 (fasciculation and elongation protein zeta 1)
- FHL1 (four and a half LIM domains 1)
- FMO2 (flavin containing dimethylaniline monoxygenase 2)
- FRY (FRY microtubule binding protein)
- FST (follistatin)
- G0S2 (G0/G1 switch 2)
- GATM (glycine amidinotransferase)
- GNAI1 (G protein subunit alpha i1)
- GPNMB (glycoprotein nmb)
- GPX3 (glutathione peroxidase 3)
- GUCY1B1 (guanylate cyclase 1 soluble subunit beta 1)
- H1-2 (H1.2 linker histone, cluster member)
- HBB (hemoglobin subunit beta)
- HGF (hepatocyte growth factor)
- HHEX (hematopoietically expressed homeobox)
- HIPK1 (homeodomain interacting protein kinase 1)
- HLA-DQA1 (major histocompatibility complex, class II, DQ alpha 1)
- IFITM1 (interferon induced transmembrane protein 1)
- IGFBP2 (insulin like growth factor binding protein 2)
- IGFBP3 (insulin like growth factor binding protein 3)
- IKZF1 (IKAROS family zinc finger 1)
- IL1R1 (interleukin 1 receptor type 1)
- ITGA4 (integrin subunit alpha 4)
- ITGAV (integrin subunit alpha V)
- ITM2A (integral membrane protein 2A)
- ITM2C (integral membrane protein 2C)
- KRAS (KRas proto-oncogene, GTPase)
- LCN2 (lipocalin 2)
- LGALS3 (galectin 3)
- LRRC17 (leucine rich repeat containing 17)
- LTBP1 (latent transforming growth factor beta binding protein 1)
- LYZ (lysozyme)
- MAN1A1 (mannosidase alpha class 1A member 1)
- MAN2A1 (mannosidase alpha class 2A member 1)
- MATN2 (matrilin 2)
- MBP (myelin basic protein)
- ME1 (malic enzyme 1)
- MECOM (MDS1 and EVI1 complex locus)
- MEIS2 (Meis homeobox 2)
- MMP9 (matrix metallopeptidase 9)
- MXI1 (MAX interactor 1, dimerization protein)
- MXRA5 (matrix remodeling associated 5)
- MXRA7 (matrix remodeling associated 7)
- MYLK (myosin light chain kinase)
- NFKB2 (nuclear factor kappa B subunit 2)
- NQO1 (NAD(P)H quinone dehydrogenase 1)
- OPTN (optineurin)
- PCYOX1 (prenylcysteine oxidase 1)
- PDGFRA (platelet derived growth factor receptor alpha)
- PECR (peroxisomal trans-2-enoyl-CoA reductase)
- PLBD1 (phospholipase B domain containing 1)
- PLIN1 (perilipin 1)
- PLPP3 (phospholipid phosphatase 3)
- PLPPR4 (phospholipid phosphatase related 4)
- PLVAP (plasmalemma vesicle associated protein)
- PODXL (podocalyxin like)
- PRKCI (protein kinase C iota)
- PTGS1 (prostaglandin-endoperoxide synthase 1)
- PTN (pleiotrophin)
- PTPRC (protein tyrosine phosphatase receptor type C)
- QPRT (quinolinate phosphoribosyltransferase)
- RAMP1 (receptor activity modifying protein 1)
- RASGRP1 (RAS guanyl releasing protein 1)
- RBP1 (retinol binding protein 1)
- RBP4 (retinol binding protein 4)
- RGS5 (regulator of G protein signaling 5)
- RHOBTB3 (Rho related BTB domain containing 3)
- RNASET2 (ribonuclease T2)
- SCD (stearoyl-CoA desaturase)
- SCD5 (stearoyl-CoA desaturase 5)
- SDC2 (syndecan 2)
- SEMA3C (semaphorin 3C)
- SERPINA5 (serpin family A member 5)
- SERPINF1 (serpin family F member 1)
- SFRP4 (secreted frizzled related protein 4)
- SLC16A7 (solute carrier family 16 member 7)
- SPARCL1 (SPARC like 1)
- SSPN (sarcospan)
- ST3GAL5 (ST3 beta-galactoside alpha-2,3-sialyltransferase 5)
- STC1 (stanniocalcin 1)
- SULF1 (sulfatase 1)
- TBC1D9 (TBC1 domain family member 9)
- TCF4 (transcription factor 4)
- TENT5A (terminal nucleotidyltransferase 5A)
- TF (transferrin)
- TFPI (tissue factor pathway inhibitor)
- TM7SF2 (transmembrane 7 superfamily member 2)
- TMEFF1 (transmembrane protein with EGF like and two follistatin like domains 1)
- TMEM45A (transmembrane protein 45A)
- TRAK2 (trafficking kinesin protein 2)
- TSPAN7 (tetraspanin 7)
- TYROBP (transmembrane immune signaling adaptor TYROBP)
- UCP2 (uncoupling protein 2)
- VNN1 (vanin 1)
- VTCN1 (V-set domain containing T cell activation inhibitor 1)
- XIST (X inactive specific transcript)
- ZC2HC1A (zinc finger C2HC-type containing 1A)
- ZNF423 (zinc finger protein 423)

Down-regulated or lower (92):
ADGRG2 AKR1B10 ALCAM ANP32B ATP1A1 CACYBP CARD10 CCNA2 CCT3 CD24 CDC20 CDC25B CDK1 CDKN3 CLTA COTL1 CSE1L DDIT4 DNAJA1 DNAJB1 EDNRB EIF4E EIF5A EZH2 FABP5
FBL FOSL1 GALE GLOD4 H2AZ2 HEATR1 HK1 HNRNPA1 HSP90AA1 HSPA8 HSPH1 ILF2 ISG20L2 JADE2 KIF14 KRT14 KRT23 KRT7 KRT81 LBR MALL MALT1 MCM3 MELK MICALL1
MKI67 MKNK2 MRPS16 MTHFD2 MYC NOP56 NPY1R OPN3 PCLAF PCNA PHLDA2 PSMB2 PSMG1 RPS11 RRM2 S100A2 SERPINB5 SFN SLC25A6 SLIRP SNRPB SNRPE SPINK1 SRSF3 STOML2
SUV39H1 TAX1BP3 TBL1X TCN1 TIMM9 TIPARP TUBA4A TXLNA TYMS U2AF1 UBE2C UBE2I UBE2S UPP1 USP22 VCP WEE1
